# CPC003 HCC515 24H-sulpiride-10.0

Organism: Homo sapiens
Source: Enrichr library LINCS L1000 Chem Pert
Set type: genes differentially expressed after treatment with a drug or compound
Resource: https://clue.io/

Up-regulated or higher (48):
PEA15 INO80B ZFAND5 ELL2 DUSP7 IQSEC3 TBC1D1 LIMCH1 VAMP2 IL6ST PTPN13 IQCH IFNA2 CXCR5 XPNPEP1 BCL6 KARS1 CTSE NQO2 KLF5 TJAP1 KCND3 AKR1A1 GTPBP8 GCLC
CYP2C9 XRCC4 FGFR4 NPHP4 MAMLD1 PPID IL2RB INF2 OSBPL7 ZBTB24 DTNB AHCYL2 ITPR1 HTR5A OGT KNG1 MARS1 ING1 RIPOR1 SYNRG ITCH GNPAT KANSL1L

Down-regulated or lower (55):
- PIGB (phosphatidylinositol glycan anchor biosynthesis class B)
- GREM2 (gremlin 2, DAN family BMP antagonist)
- ARHGAP25 (Rho GTPase activating protein 25)
- DHRS2 (dehydrogenase/reductase 2)
- CREBBP (CREB binding lysine acetyltransferase)
- DPYD (dihydropyrimidine dehydrogenase)
- ZSCAN18 (zinc finger and SCAN domain containing 18)
- ADCK2 (aarF domain containing kinase 2)
- APOE (apolipoprotein E)
- ALG6 (ALG6 alpha-1,3-glucosyltransferase)
- ZSCAN2 (zinc finger and SCAN domain containing 2)
- EHD1 (EH domain containing 1)
- DCAF11 (DDB1 and CUL4 associated factor 11)
- AP3S2 (adaptor related protein complex 3 subunit sigma 2)
- PSMC6 (proteasome 26S subunit, ATPase 6)
- ATF4 (activating transcription factor 4)
- FXR1 (FMR1 autosomal homolog 1)
- IDH2 (isocitrate dehydrogenase (NADP(+)) 2)
- ART3 (ADP-ribosyltransferase 3 (inactive))
- BABAM2 (BRISC and BRCA1 A complex member 2)
- FAM120A (family with sequence similarity 120 member A)
- CDK16 (cyclin dependent kinase 16)
- ZNF83 (zinc finger protein 83)
- DNAJC4 (DnaJ heat shock protein family (Hsp40) member C4)
- DDX19A (DEAD-box helicase 19A)
- CREBZF (CREB/ATF bZIP transcription factor)
- CORO1A (coronin 1A)
- RFNG (RFNG O-fucosylpeptide 3-beta-N-acetylglucosaminyltransferase)
- CLDN7 (claudin 7)
- NOS3 (nitric oxide synthase 3)
- KIF18B (kinesin family member 18B)
- ABCC6 (ATP binding cassette subfamily C member 6)
- BLNK (B cell linker)
- GATA3 (GATA binding protein 3)
- CASP10 (caspase 10)
- PRB1 (proline rich protein BstNI subfamily 1)
- SGCB (sarcoglycan beta)
- HHEX (hematopoietically expressed homeobox)
- CYP4B1 (cytochrome P450 family 4 subfamily B member 1)
- DCAF8 (DDB1 and CUL4 associated factor 8)
- CENPM (centromere protein M)
- PTGS1 (prostaglandin-endoperoxide synthase 1)
- GHITM (growth hormone inducible transmembrane protein)
- CYP2A6 (cytochrome P450 family 2 subfamily A member 6)
- DYRK2 (dual specificity tyrosine phosphorylation regulated kinase 2)
- DSCR4 (Down syndrome critical region 4)
- ZNF91 (zinc finger protein 91)
- KDM4B (lysine demethylase 4B)
- ZNF821 (zinc finger protein 821)
- GNA15 (G protein subunit alpha 15)
- ABHD5 (abhydrolase domain containing 5, lysophosphatidic acid acyltransferase)
- ZNF862 (zinc finger protein 862)
- COL8A1 (collagen type VIII alpha 1 chain)
- DNAAF2 (dynein axonemal assembly factor 2)
- ARPP19 (cAMP regulated phosphoprotein 19)
